MCF7 HESPERADIN 100NM 24H
Homo sapiens, Enrichr library Sciplex Drug Perturbation Signatures 2025

Set type: genes differentially expressed after treatment with a drug or compound
Resource: https://jaspar.elixir.no/

Up-regulated or higher (498):
ABCA5, ABHD17C, ABHD2, ABL2, ABTB2, ACBD6, ACTG1, ACTN4, ACVR2A, ACYP2, ADARB1, AFDN, AGAP1, AGO4, AGPAT3, AGR3, AHCYL1, ALCAM, ALPK1, ANAPC10, ANK3, ANKRD10, ANKS1A, AOPEP, APH1B,
AQR, ARHGAP24, ARHGEF10L, ARHGEF3, ARIH1, ARRB1, ATG2B, ATOSA, ATP2B1, ATP2B4, ATP5F1B, ATP6V0E1, ATP8B1, ATP9A, ATXN1, BAG3, BASP1, BCAS2, BCAS3, BCAS4, BCL2L1, BCL9L, BDP1, BICD1, BICDL1,
BICDL2, BMERB1, BRAF, BRD7, BRWD3, CALCR, CAMK2D, CAMSAP2, CAPN7, CBX4, CCDC170, CCDC88C, CCT2, CD2AP, CD55, CDC27, CDK6, CDR2, CDYL2, CEMIP2, CENATAC, CERT1, CFLAR, CHD6, CHFR,
CHMP5, CHST15, CLASP2, CLASRP, CLIP1, CLNS1A, CLSTN1, CMYA5, CNKSR3, COBL, COP1, COPA, COX6C, CPEB2, CRACD, CREBRF, CRK, CTBP2, CTNND1, CUL4B, CUX1, DALRD3, DAND5, DAPK3, DCDC2,
DDAH1, DDX6, DENND5A, DIP2B, DIP2C, DNAJB6, DNMBP, DOCK8, DOCK9, DPP8, DRAM1, DSCAM, DSTN, DTNA, DUSP16, DYRK1A, EDEM3, EEF1D, EFCAB14, EGR3, EHMT1, EIF2B2, ELF2, ELF3, EMC3,
EMC7, EML4, ENSA, EP300, EPN2, EPS15, ERBB3, ERBB4, ERC2, ESD, ESPN, ESR1, ETFA, EVL, EXPH5, EZR, F11R, FAM107B, FAM117B, FAM174B, FAM222B, FAM50A, FAM91A1, FBP1, FBXL20,
FBXO42, FBXW4, FGF13, FGFR1, FLNA, FLNB, FOSB, FOSL2, FOXK2, FOXP1, FRK, FRMD3, FUT8, FXYD3, FZR1, GAB2, GALK2, GATA3, GATAD2B, GFM1, GLCCI1, GNB1, GOLM2, GPATCH2, GPBP1L1,
GPC6, GPR157, GPRC5A, GREB1L, GSK3B, GSN, GTF2H5, GTPBP4, GULP1, H1-10, H2AC6, H2BC5, H2BC8, H4C8, HEATR5A, HERC1, HERC4, HHAT, HIP1R, HS6ST1, HSPB1, IARS2, IDI1, INSR, INTS3,
IQCN, IREB2, IRS1, ITPR2, ITPRID2, JUN, KAT6A, KIAA0232, KIAA1217, KIF5B, KLF6, KLF7, KLHDC10, KMT5B, KRT18, LAMA4, LARGE1, LARP1B, LARP4B, LGALS3, LLGL2, LMBR1, LMNA, LMX1B, LNX2,
LPCAT1, LRBA, LRP1B, LRRC58, LTBP1, LUC7L3, LYPD6, LYPD6B, MACC1, MACF1, MAP1LC3B, MAP4K3, MARCHF6, MAX, MB21D2, MBD5, MBOAT1, MDH2, MDN1, MECP2, MED13, MEF2A, METTL2A, MFSD8, MLPH,
MLXIP, MPRIP, MRPL13, MRPS23, MTA3, MVB12B, MYH9, MYL12A, MYL12B, MYLIP, MYOF, N4BP2L2, NAP1L1, NAV1, NBEA, NCOA3, NDUFV3, NECAB1, NEDD4L, NEK7, NELL2, NFE2L1, NHERF1, NINL, NME7,
NOP53, NOS1AP, NOTCH3, NPAS3, NPEPPS, NQO1, NR3C1, NRG3, NRP1, NTN1, NUDCD1, NUDCD3, OGT, OSBPL10, OSBPL2, OSBPL9, OTUD7B, PACS1, PALLD, PALM2AKAP2, PARD3, PARD3B, PARD6B, PATJ, PAWR,
PDCD10, PDCD4, PDIA3, PDLIM1, PDLIM5, PERP, PEX14, PGPEP1, PHTF2, PIBF1, PICALM, PIK3C2A, PIK3R1, PLEC, PLEKHA5, PLPP3, PLXDC2, PNKP, POGZ, POLR2A, PPARGC1A, PPM1D, PPP1R7, PPP2R5A, PPP2R5C,
PRKAG2, PRKAR1A, PRKG1, PRR11, PRSS23, PTP4A1, PTPN12, PTPN21, PTPRF, PTPRG, PUF60, QRICH1, RAB11FIP1, RAB27B, RABEP1, RACK1, RAD23B, RAD9A, RALGAPA1, RALGAPA2, RALGPS2, RAMP1, RAP1B, RAPGEF2, RB1CC1,
RERE, RGS22, RGS6, RIC1, RNF111, RNF19A, RNF38, ROBO1, RPL18, RPL19, RPL30, RPL7, RPLP1, RPS11, RPS15, RPS6KA2, RPS6KB1, RRM2B, RSF1, RSL24D1, RSRP1, SACK1B, SAMD4A, SDC4, SENP2,
SENP5, SERINC3, SESTD1, SGCG, SGMS1, SGO2, SH3GLB2, SHANK2, SHTN1, SIPA1L3, SLC19A2, SLC24A3, SLC26A2, SLC2A10, SLC2A13, SLC38A1, SLC39A10, SLC41A2, SLC6A14, SLMAP, SMAD2, SMARCC1, SMIM14, SNX1, SNX29,
SOS1, SP100, SPAG9, SPAST, SPATS2L, SPDEF, SPOPL, SPTBN1, SPTSSB, SRGAP2, SRP72, STAG2, STAM2, STARD10, STARD13, STC1, STC2, STK38, STK38L, STK40, STRBP, STXBP3, SULT2B1, SUPT3H, SUPT6H,
SVIL, SYMPK, SYNJ2, SYTL2, TAOK3, TBC1D5, TBX2, TCF25, TENM3, TFAP2C, TGFB1, TIGAR, TJP1, TKT, TLE1, TM7SF3, TMBIM6, TMEM117, TMEM59, TMEM64, TMF1, TMSB10, TMX4, TNRC18, TNRC6B,
TNRC6C, TOB1, TOP2A, TPM1, TPM4, TRA2A, TRAFD1, TRIB3, TRIM66, TRIP11, TRIQK, TSC1, TSG101, TTC17, TUBA1A, TXNRD1, UBB, UBE2B, UBE2H, UEVLD, UGCG, URGCP, VAPA, VGLL4, VPS13B,
VSIG10, WSB1, WWP1, WWTR1, XRN2, XXYLT1, YIPF4, YTHDF1, YWHAQ, ZBTB1, ZBTB38, ZBTB46, ZC3H13, ZCCHC7, ZDHHC20, ZFYVE27, ZIC1, ZMYM4, ZNF141, ZNF500, ZNF516, ZRANB1, ZSWIM6

Down-regulated or lower (498):
UBE2Z PRKRIP1 BPTF ESF1 PAPSS2 NUCKS1 TCF12 SLC25A21 PRELID2 HMCN1 SMURF1 OS9 PPP3CA KANTR STAU2 DTNB AK1 CENPP SYNE2 LOC112694756 TMEM150C PTK2 TPM3 MUSK MAPK14
PFKL SLC7A2 MTHFD1 BAZ2B ENOSF1 STT3B PMEPA1 UBAP2 CCT4 GREB1 TET3 SAP130 KPNB1 GPATCH8 AKAP9 UBC PRRC2A AKAP13 GDI2 ZSWIM5 BRI3BP KDELR1 POLR1B PFN1 CD151
EIF4G1 ZNRF1 EFNA5 UBR3 TRPS1 MAP4K5 CBX5 NUP107 ARID2 VRK1 HCFC1 ZNF804B WWC1 CNPY2 MKI67 AHCTF1 CACNA1C NCAPG2 DNAJC1 NSD1 LIMD1 STAU1 CA12 LPP EPHA4
ZMYM2 PCED1B PKM GINS1 NONO LRP8 SFPQ GRHL2 U2SURP NBAS NFIB POLK IFI27 CEP128 PIP5K1A RPS7 TLN2 ASCC1 SLC25A1 NUMB RPS8 ZFHX3 NBPF15 COX8A SOX4
TCF7L2 SERPINA3 SCD IWS1 GIGYF2 DHTKD1 IDH2 RPS6 PCNX1 PKIB CHD9 BRCA2 ADGRV1 NSD2 SPIDR NFATC2IP TAF3 MASTL RBM39 ANKRD11 MAP3K1 IFI6 CTSD S100A10 SPTBN2
SPIRE1 PDXK LGALS3BP IGSF1 MPP2 NRIP1 ZNF430 TBCD ENO1 MAST2 CYB561 POLE SUMO2 MECOM VDAC2 SLC25A5 ATP2A2 CHLSN PPIA DDX56 SEMA3C JARID2 UBE2G2 CLTC CSE1L
SAE1 LARP1 PRIM2 PFDN4 DYM CADM1 EIF3A MREG ZNF398 CMC2 DDX5 LRIG1 PHACTR4 WWC2 KMT2A FAM120A DNMT1 EYA2 CUL5 PTPN1 MAP3K2 DST WDPCP CMSS1 H4C3
DNAJC5 FBXL17 PSEN1 SRPK2 NUDC SULF2 PIEZO1 PPP1R13B LCOR KRT8 TIAM1 CSNK1A1 TLK2 CCDC85B MAN2A1 IRAK1 CCDC125 ARMH3 PPCDC RBM47 CHD4 BSG ZNF638 UIMC1 TOGARAM1
PPM1E PRKAR1B TOP6BL L2HGDH CAPZB NUP160 RPL36 THBS1 TEX2 LDLR PRKCE SMAD3 ASAP1 GMPS RPN1 DGKH HIPK2 TRAPPC9 GOLGB1 TUBA1B PRLR COL4A5 HNRNPA2B1 CFDP1 FANCI
POTEF HSP90AA1 HSPA8 PTPRJ DSPP ZNF33A HOOK2 GTF2IRD1 ACACA ZNRF3 UBAP2L MSI2 EHBP1 HNRNPC PRR14L PRPF38B FANCA RAB3GAP2 ARL15 XBP1 BUB1B TPR SIN3A TGFB2 GIPC1
MYO5C REV3L RASGRP1 APBB2 RPS19 PPP6R3 CHCHD3 DDB2 CENPI AMBRA1 CPSF7 SET MPG TMEM245 CCND1 EIF5AL1 DDHD1 AKAP11 SERPINH1 ATAD2 POLA2 KIF1B R3HDM1 PANK2 VMP1
RPL39 TASOR2 SRPK1 TET2 WDR59 GAPDH SEL1L MCFD2 MAP4 GSE1 SMARCA5 BARD1 DYNC1H1 WWOX SYT12 PRRC2B TTC3 MCM7 USP32 PTRH2 PCM1 SIPA1L1 SDK1 RPL27A KMT2C
TPI1 PRC1 WASF2 BRIP1 RPL6 TUBD1 PDS5A ZNF106 CCT6A MLEC IARS1 GNA14 PABPC1 RAB10 TMEM178B ARID1A KTN1 XPO1 RTF2 NKAIN1 PRPF40B RAD51B PFKFB3 ZMIZ1 CSDE1
DAAM1 ISG15 IQGAP1 GMDS MRTFA MARK3 PHB1 RTN4 HSP90B1 TAF15 NR2F2 PRXL2A P4HB SSR2 STAT3 EPS15L1 HECTD1 MAP3K20 BTBD7 TMEM165 BZW2 SPATS2 GLYR1 ASH1L RNASE3
ANKIB1 TMTC2 YWHAE SLC25A25 MYB ADIPOR2 CTCF ZFAND3 HIP1 MAGI3 R3HDM2 B4GALT1 RERG HNRNPU PRKDC COPE TUBB RPS2 DENND1A BAZ1A QSER1 DHX15 PRELID1 HM13 DIAPH1
CLSPN FCHSD2 CHCHD2 NOP58 CCNY CALR SLC39A6 GPATCH2L POLA1 TMEM116 AGR2 GAN BRCA1 GFRA1 RPL36A ILF3 MGAT5 MELK PRKD2 ATP5MF KRT19 GOLGA1 THSD4 AGO2 RHOBTB3
HAT1 NAA25 HACD2 ADAR ZMPSTE24 MACROD2 STRN3 FGF12 TNPO1 NHP2 DOCK1 PRKCA PDE4D TOPBP1 ZMYND11 GNAI2 BIRC6 IGF1R NOTCH2 RPS14 TACC1 BMP7 KAZN TUFM EEF2K
MED12L UBE2R2 ABCA12 NPDC1 TAOK1 RPL37A ANKRD17 GAPVD1 TIMELESS GALNT10 ABAT ABLIM1 SPRED2 TANC2 RGS3 ZRANB3 IGFBP5 SRSF4 LDLRAD4 PRICKLE2 CADPS2 GALNT6 SIL1 MPHOSPH9 POLR1A
INPP4B CARM1 PLCB1 USP8 BRD4 PLOD3 TTLL10 HLCS SERGEF PUS7 DNAJC11 NHS FIS1 TPST1 GNB2 SETD3 ZMYND8 NHSL1 DCAF5 PPP1R14B SMIM44 MYO9A MIS18BP1 MYO1B FAF1
KIF11 LY6E CYBA RPL37 IMMP2L MYH14 TGOLN2 CPA6 SKA2 SIDT1 WASL TM2D1 RCOR1 PTP4A2 TRIM37 PUM2 CUEDC1 MAPT BCAS1 HNRNPA3 RAB31 TMEM164 KYAT3
